# PROKR1 knockdown 96h HCC515

Organism: Homo sapiens
Source: Enrichr library L1000 Kinase and GPCR Perturbations
Set type: genes differentially expressed after knockdown, knockout, mutation or overexpression of the named gene
Resource: https://clue.io/

Up-regulated or higher (300):
F9, PPY2P, PRKD1, CTCF, PTPN1, DAB1, RPL9, SDHD, OR10C1, TRPC4AP, SCNN1D, TTLL5, CACNG1, RAPGEFL1, UBC, MIP, COL19A1, KCNK3, DTNB, PRDM12, IGLV6-57, CYP7B1, MPIG6B, HES2, MTMR8,
FKBP1A, BICC1, DIAPH2-AS1, ABCA1, GJB1, C8A, GPATCH4, TAF7, STK4, FDFT1, TNXB, KPTN, UBA1, CBARP, SSX5, AP3D1, MCAM, ADGRE1, PTGDR, EPB41L1, SLC35E2B, CXCL12, LHX5, BECN1, TAF4,
SLC12A4, RASAL2, SIRT3, LCAT, PPP2R5B, SLC23A2, CHKA, EFR3B, STX7, CYP11B1, OPRL1, SEC24D, GDF10, DNAAF1, ACHE, BOLA1, NCK2, KDM3B, SCYL2, WTAP, TMPRSS5, AIMP1, FGD2, ALX4, SDS,
ATXN2L, IL33R, H2AC18, KAT2B, APOBEC1, GRTP1, DNAAF5, VAV1, KCNA6, CCR10, TP73, AFAP1, MASP2, GSS, ANKRD1, PRAMEF12, LCMT1, UFL1, CDKL2, PSMD4, PLA2G2D, RRAD, KLHL7, SCP2, PODXL2,
SLC15A1, GGTLC1, LAMTOR5, MAPK4, OR2H2, ZPR1P1, HRAS, ACLY, SORT1, MLNR, BLOC1S1, CSF2RA, PIK3C3, SERPINF2, KCNC4, WNT1, KIDINS220, HNRNPH2, UNC5C, CR1, PPP3CC, QTGAL, SLC18A3, MGC13053, HTR7,
PHF21A, RS1, HOXA10, FAM124B, EXTL1, GUCY1A2, WAPL, UGT2B15, TNFRSF4, MTA1, GNAT2, HTR7P1, UBE2I, FRYL, RSU1, CAPN10, KANK3, RASGRF1, SRC, HMGB1, ARFGEF2, GP9, SNRNP200, ANKRD6, YIPF3,
PAX4, KCNQ4, TPT1, NPR3, CLN6, EIF3F, RAPGEF3, MYO7B, DOCK9, FADS3, ERO1A, FAM149B1, SCNN1B, MKRN3, TADA2A, SEMA3B, OTOF, CCL25, CRYGC, SYPL1, ZNF180, CRYAB, PPARD, TP53BP2, LOC729799,
CCL1, LARGE1, ASMT, ABCB8, EIF3B, TRIP13, PITPNM3, TRIM44, HCK, BTK, RPS3A, CYSLTR1, KCNH1, IL1RAPL1, ESRRB, NFKB2, FGF20, RFX7, TAS2R13, ARL3, CCDC88C, ZNF197, NBN, EPB41L4A, AVPR1A,
LRP6, DYRK1A, PHLDA3, FAABTP, TRIT1, CTIF, PLIN1, DPY19L2P2, NKX2-8, SMCO4, NTHL1, EPHA3, ST8SIA2, RPL39L, RAB6A, CCAR2, CSN2, ELP6, INSRR, POLR2B, REEP4, ELOVL6, PPP4R4, HOXD10, ELOA2,
PPP2CB, BST2, TJP3, WEE1, DSG2, PIGT, CCNE2, ALDOAP2, MAGEB4, MEF2A, RAC1, PLEKHH3, BCAS2, SLIT3, RBMS3, CCDC198, H3-4, HNRNPM, TCOF1, RPE65, SAFB, OSM, KIAA1614, PPP2R2D, IL9R,
OR1F1, DHODH, COL9A2, BATF, RGS14, HYI, USP34, MAN1A2, MGA, CCNL2, RPL13, ZBTB17, AMDHD2, SEC14L1, TMCO1, PREX2, GPR4, ZEB2, CDKN2D, ALLC, EMP3, ZIC4, CPNE6, EPS15L1, GML,
TRADD, CHUK, FUBP1, AFDN, SNU13, WDR83OS, ATG5, CABP2, SLCO1A2, NPAS1, KIF3C, CFAP70, ST3GAL6, FKBP14, BTN3A2, TFDP1, ANKS1B, TASOR2, SLC37A1, ATP4A, CETP, H1-1, PHLDB1, ASIC3, IK

Down-regulated or lower (300):
RTF1, NGDN, SLC38A12, GID4, SP3P, DSC1, BPHL, CDH7, NSD3, CHML, NAA15, CLBA1, TWF1, KCNAB3, CADM3, PNP, GRIN2B, EPHA5, CATSPERB, FBXW10B, FKBP15, FCHSD2, RPL32, HOXA7, RMDN3,
SCAPER, OSBP, ANKRD2, DALRD3, POLG2, ACOT13, MCM6, ICA1, ST8SIA5, UEVLD, DGKG, FLJ20712, FAM86B1, PIK3C2G, GEMIN8, TCP10L3, RCC1L, RPS23, GRK4, ARC, KLK2, NCAPH, ZNF692, ZCCHC4, HAUS3,
F10, TAS2R10, MDH2, SLC35E1, PGK2, UGGT2, PEX12, ELOB, NBAS, DSN1, ATF6B, ATXN3, RASGRP2, BTN2A2, FANCG, KDM4C, MRPL46, FOCAD, TBL1Y, GRIK1, RNASEH2B, AFM, MAMLD1, LPA, UBQLN3,
TAF5, MIEF1, AGO2, RSPH14, CDC14B, RPL12, KCNA4, SNIP1, TNP1, TBX4, KIF5A, PPP1R10, MORC3, IFNA10, ZNF446, ZNF208, GHR, RBBP6, CCHCR1, RPL7A, KIF4A, PDCD1LG2, ICOSLG, NPTX2, SMARCA2,
CAMTA1, NPR2, SHB, MBD5, RAC2, STARD7, CENPO, RAB7A, PON1, POT1, CCDC134, PTPN9, C1QL1, PLAC8, CCR9, NDST4, ACRV1, BSN, PAIP1, IL9, ASIC1, ASB7, DDAH1, HERC3, ABHD8,
ZNF473, NUDT6, TXNL1, MTMR10, KALRN, HUNK, PLEKHA5, RPGR, ERCC3, SLC16A3, CEP68, GDF11, HSPB2, REEP2, PLPPR2, CIT, FBXO22, CYP3A43, XRCC1, DIABLO, TAF9B, TUBGCP5, NEK2, LRRC42, CABYR,
KCND3, ANXA11, PSG11, YPEL1, DRICH1, INPP5J, CRLF2, PILRA, FUT7, TOP3A, FEM1C, IFT27, PXMP4, GSG1, RPS18, DNMT3L, POLR1HASP, CUX2, RPL24, PLAAT3, MTERF1, RPL41, DRP2, TBC1D5, DZIP3,
ZKSCAN3, OR3A3, HACD3, GCLM, OR7E24, TRMT9B, GFM1, GORASP2, OPN1SW, SLC5A5, CSNK2A2, SLC66A2, MAIP1, USP18, RPL19, ATP7B, RPL23A, MAGEC3, REC8, RCE1, LIAS, PIK3R5, HHEX, IRF3, TMEM51,
HSPA1L, OR3A1, ODF1, SMIM8, AKAP6, ZWILCH, ICE1, RPLP0, WBP11, LINC01558, SSX2IP, GEMIN4, COX7A2L, ORC4, AKAP5, ITGA1, MID2, THNSL1, HABP4, HAUS4, PKD2L2, NCBP1, POU6F1, CCNT1, NRSN2,
S100A5, TNFRSF21, PLA2G3, HDAC4, SRR, GPR161, IFT46, ERCC1, RNASEH2A, NUFIP1, PCDHGA11, RRAGB, PHF10, SBF1, AQR, GALT, DICER1, CEACAM21, CTF1, FRMPD4, INTS11, SLC18A2, KLF7, UBOX5, CILK1,
NUCB2, NDE1, MTMR1, FRMPD1, USP6NL, RSRC1, G6PC1, ADAM18, LRAT, ZNF35, HTR6, PUS7L, HTR1F, CNOT8, PP14571, CCDC7, LILRB4, G6PC2, EGF, AGPAT3, PRDM9, RHAG, ZNF225, NUDT7, ZNF3,
POLA2, SLC6A16, ZNF507, KDM4A, MC3R, EXT2, GRK3, HRH1, TNR, LPCAT4, NDUFA9, SIM1, HCN4, CHODL, KCNB1, DNAJC24, NFX1, WRNIP1, MYH15, UBE2O, GMEB1, PVT1, HEMK1, NPY5R, AMH
